Organism: Rattus norvegicus
Source: Enrichr library DrugMatrix
Set type: genes differentially expressed in rat or human cells and tissues after a compound
Resource: https://ntp.niehs.nih.gov/drugmatrix/

Up-regulated or higher (296):
Abcb6 Abcc2 Abcc3 Abcc4 Acaa1b Acaa2 Acad8 Acadl Acads Acadvl Acat1 Acox1 Acsl1 Acsl4 Acsm2 Adh1c Adh7 Adi1 Adora3 Afg3l2 Ahcy Aifm1 Aig1 Ak3 Akr1b15
Akr1d1 Akr7a3 Aox1 Ap2m1 Apoa2 Apoo Arf4 As3mt Asns Tat Atp1b1 Atp5f1c Atp5f1d Atp5mc1 Atp5pb Atp5po Atp6ap2 Bag3 Bcap31 Bsg Btf3 Bzw1 C1qbp C4bpb C5l1
Ca5a Canx Cavin3 Cbs Cd14 Cd63 Cdc42 Cdk9 Cdv3l1 Ces1e Chac1 Chka Cidea Clk4 Clu Col18a1 Comtd1 Cops4 Copz2 Cpt1a Cpt2 Crat Creg1 Csad Csde1
Ctsl Cyb5a Cyp2c6 Cyp51 Dcxr Decr1 Dhdds Dlat Dstn Ebpl Ehhadh Eif2s1 Eif3g Eif3h Eif4ebp1 Eif5 Emc3 Enc1 Ephx1 Ephx2 Erlin1 Esd Fam162a Fbxo21 Fkbp11
Fkbp1a Fmo5 Ftcd G3bp2 Gadd45a Gars1 Gck Gclc Gclm Gda Glod5 Glyatl2 Grpel1 Gsr Gsta2 Gstm1 Gstp1 Gstt1 Gstt3 Hadh Hadhb Herpud1 Hmgcr Hmox1 Hpn
Hprt1 Hspb8 Hspe1 Iars1 Ifrd1 Il1rap Immt Inhbe Kcna2 Klf9 Kti12 Lgals8 Lrpprc Lyplal1 Macrod1 Masp2 Mbl1 Mcrip2 Me1 Mfsd2a Mif Mmp2 Mpst Mrpl16 Mrpl17
Mrps12 Ndel1 Ndufa5 Nedd8 Ninj1 Nipsnap1 Nme2 Npm1 Nptxr Nqo1 Nr1h4 Nsun2 Nudt4 Nudt7 Nupr1 Orm1 Osbpl9 P4hb Pabir1 Pah Parp16 Pawr Pbld1 Pcbp1 Pcca
Pck1 Pck2 Pcyt2 Pdia3 Pdk4 Per1 Pgam1 Pgrmc1 Pitrm1 Pnpla2 Pnrc1 Polg2 Pon1 Ppcs Ppp1cb Ppp2ca Ppp2r1b Prdx1 Psat1 Psma1 Psma4 Psma6 Psmb7 Psmc1 Psmc4
Psmd2 Psmd3 Psmd6 Psme1 Ptcd3 Ptgr1 Pxmp4 Rab5if Rack1 Rbbp7 Rbis Reep6 Retreg1 Retsat RGD1561181 RGD1564906 Rheb Rnf139 Rpl10 Rpl10a Rpl12 Rpl21 Rpl32 Rpl39 Rpl6
Rps10 Rps11 Rps15 Rps19 Rps20 Rps3a Rps5 Rps6 Rps8 Rpsa Sar1b Sars1 Sds Sec11c Selenbp1 Shmt2 Slc10a1 Slc20a1 Slc22a1 Slc25a20 Slc25a33 Slc27a2 Slc38a2 Slc3a2 Slc40a1
Slc48a1 Smad5 Snrpel1 Snx3 Sod1 Sod2 Sorbs1 Srsf5 Srxn1 Stbd1 Stradb Suclg1 Sult1e1 Tbce Tcp1 Tfam Tfrc Timcc Timm23 Timm8a1 Tm4sf4 Tmed9 Tmem14c Tmem205 Tmt1a
Tprg1l Trappc6a Tsku Ttn Tubb4b Txn1 Ubald1 Ubl3 Ubqln1 Ugdh UGT1A6 Ugt2b15 Uqcrc2 Vdac2 Vmp1 Wdr18 Xylb Yars1 Ywhah Zfp354a Zfp36

Down-regulated or lower (304):
Hspa5, Puf60, RGD1309362, Slc19a2, Grhpr, Apoc1, Tagln2, Rps17, Cyp3a18, Clpx, LOC685548, Apoa1, Glod4, Depp1, Itm2c, Ndufs2, Otc, Snw1, Kynu, Fbxo9, Cyp2c22, Atp5f1a, Rnase4, Avpr1a, Abat,
Gcgr, Ca3, Igfbp3, Gnmt, Atp6v0b, Rida, Cmpk1, Bckdhb, Cox7b, Ctsc, Fgb, Alas2, Upb1, Sult1a1, Akr1c14, Naxd, Manf, Insig2, Plaat3, Babam2, Ccdc80, Ang, Slc34a2, SULT1C1, Fabp1,
Nsdhl, Slc39a8, Inmt, Slco1a1, Hsd17b6, Vtn, C1qc, Napa, Man1a1, Lypla1, Khk, Dnase1l3, Ppdpf, Glul, Mtch2, Cyp2c11, Wfdc2, Pmvk, Cth, Ltbp4, Gbe1, C4bpa, Srd5a1, Tpt1, C3,
Scp2, Isca2, Ppp1r3c, Mrpl32, Ostf1, Aif1, Msmo1, Prph, Pole4, Cyp2a2, Cd74, Pgap6, Havcr1, Ttc13, LOC120101643, Rbp1, Rbm39, Psmb9, Uqcrh, Tpsb2, Popdc2, Vkorc1, Kank1, Ndufv2, Psmb10,
Abcb11, Aadat, Ldha, Ndfip1, Nlgn2, Macroh2a1, Enpp3, C1s, Notch2, Dab2ip, Pxmp2, Srm, Tram1, Carhsp1, Rab29, Cyp2f4, Sert1, Atp5mc3, Clp1, Sc5d, Rpl23, Apoa5, Pkdcc, Mvd, Pyroxd2,
Cxcl12, Zfp36l1, Fabp7, C18h18orf32, Fetub, Tmpo, Slco2b1, Fbp1, Ccl6, Dlc1, Rnls, Serpina10, Cp, Lamtor4, Tbca, Cdh1, Mtarc1, Nrep, Hrg, Sparc, Cxxc5, Acly, Yipf1, Etfb, Klkb1,
Apcs, Urah, Hp, Mpc1, Plbd1, Stk10, Azgp1, Serpind1, Acss2, Crym, Alad, Asgr1, Msrb1, Pon2, Plg, Cfi, Gjb1, Serpina3c, Fasn, C1qb, Lipc, Sdhb, Samm50, Nr1h3, Cyp3a23-3a1,
Gucy1b2, Cyp4f6, Txndc15, Adhfe1, Akr1a1, Xpo7, Serping1, Cul3, Mgat4b, Churc1, Comt, Smim14, Abcc6, Cdo1, Pkig, F10, Cpq, Fth1, Tyrobp, Selenof, Prkd3, Abca8a, Lcat, Gckr, Sdc2,
Mcee, Rcbtb2, Dgcr6, Dgat2, Abhd2, Tst, Pex5, Hao2, Amacr, Serpina3m, Smpd1, Selenop, Os9, Sult2a1, LOC100910973, RGD1565157, Prdx4, Ctdsp1, Mgst1, Acox2, Hal, Mpnd, Gamt, Fcna, Stmn1,
G6pc1, Itih4, Cd302, Tpcn1, H1f0, Sumo3, Tuba1b, RT1-Da, Bkgd, Cideb, Ifngr1, Apoe, Cyp1a2, Ugp2, Sypl1, Pts, Ppa1, Ndufb8, Stat2, Cox5a, Ldhal1, Reln, HSD3B, Cpb2, Serpina3n,
Itih3, Gc, Lrp1, Prodh2, Rdh11, C9, Slc37a4, Dio1, Alcam, Arap1, Spp2, Adtrp, Eif4g2, Tsc22d1, Rarres2, Aldh3a2, Dpys, Cops9, Tmem176a, Pnp, Oaf, Csrp1, Nfe2l2, Stac3, RGD1565889,
Fahd2a, Dnpep, Gusb, Mtarc2, Alb, Fam120a, Vegfa, Sigmar1, Cdc50a, Tmem150a, Tmem256, Nit2, Pecr, Osgin1, G0s2, Npc2, C1qa, Dynlt3, Pklr, Asgr2, Map2k5, Amfr, Tmem50a, Anxa1, Baat,
Hmgn1, Furin, Zfand6, Cisd1

Gene list: Epalrestat-2500 mg/kg in CMC-Rat-Liver-3d
